cephaeline-4651
Homo sapiens, Harmonizome dataset CMAP Signatures of Differentially Expressed Genes for Small Molecules

Set type: small molecule perturbation
Association: gene-small molecule associations by differential expression of gene following small molecule perturbation
Measurement: gene expression by microarray

Increased expression (100):
ACKR3, ADM, ADPRM, ARID5B, ARL14, ARNT2, ATF3, BCL3, BHLHE40, BIRC3, CCNL1, CEBPB, CIDEC, CLK4, CSF2, CXCL2, CYP1A1, CYP1B1, DDB2, DDIT4, DLX2, DMBT1, DNMBP, DUSP1, EDN1,
EFNA1, EGR1, EGR2, FCMR, FOSL2, FRMD4B, GAD1, GADD45A, GADD45B, H1-3, H1-4, H2AC6, H4C3, HES1, HROB, ICAM1, ID3, IL11, IL1A, IL24, IL6, ING3, IRF1, JUN, JUNB,
KHDRBS1, KLF2, KLF4, KMO, LIF, LRP5L, LTB, MAP3K14, MT1F, MT1M, NFIL3, NFKBIA, NFKBIE, OVGP1, PDE4B, PER1, PIK3IP1, PIM1, PPP1R15A, PTPRN2, RABGGTB, RHOB, RIPK4, RND1, SCAND2P,
SCG5, SFPQ, SLC16A6, SLC30A1, SLC9A8, SNAI2, ST3GAL5, STC2, STX1A, TFAP2A, TIPARP, TNFAIP3, TP53, TUFT1, TXNIP, ZFP36, ZKSCAN4, ZNF16, ZNF34, ZNF408, ZNF419, ZNF44, ZNF442, ZNF606, ZNF671

Decreased expression (100):
ABCD3, ADAMTS1, ADCY6, AGAP1, AGPAT5, AIDA, ALDH3A1, AMMECR1, ANKFY1, ANOS1, ARB2A, ARHGAP19, ATG16L1, B4GALT5, CCDC88C, CCNE2, CD302, CDC50A, CERK, CGREF1, CMTM6, CYP2R1, DCAF13, DCAF4, DCP2,
DENND1B, DIPK1A, EIF4EBP2, EML4, ERMP1, EXOC5, FAM168B, FAM20B, FAM3C, FZD3, FZD4, FZD8, GID4, GLCE, GNA13, GPD2, GPRASP3, HACD2, HDAC4, HELLS, HMGA2, HSPA1A, IFI30, ITGA2, ITGA6,
JCAD, KBTBD11, KCTD7, KMT5A, LBR, LEMD3, LMNB1, LOC100127972, LPGAT1, MACIR, MAT2A, MFSD6, NACC2, NETO2, NOL12, OSMR, PDZD8, PLCD1, PLEKHB2, POP1, PPT2, PRKX, PTGER2, PTGFR, PTPRS,
RUFY2, SCAI, SCD, SERINC5, SIAH2, SLC14A1, SLC38A1, SLC9A6, SND1-IT1, SNHG14, SNHG3, SNX6, SPRING1, STAM, STARD3, TBC1D12, TBC1D8B, TBL1XR1, TENT4A, THOP1, UNC119B, ZBED1, ZBTB44, ZMAT3, ZNF106
